Organism: Homo sapiens
Source: Enrichr library LINCS L1000 Chem Pert Consensus Sigs
Set type: genes differentially expressed after treatment with a drug or compound
Resource: https://maayanlab.cloud/sigcom-lincs/#/Download

Up-regulated or higher (247):
EGR3, CEACAM5, PYCARD, FGL1, MBP, PDLIM5, TYROBP, HAUS2, CLEC11A, SLC20A1, NPTX2, SLC25A32, CALCA, IFI6, TFPI2, ICMT, NPIPB3, ZNF331, CRIP1, ATP8B1, NDUFB11, PDZK1, CHEK2, LPL, HOXB2,
UGT2B28, FST, SORL1, SPINK2, SIK1, TOR1A, ESR1, FOS, MBOAT7, KCNJ15, P3H4, SPRY1, UCP2, KLK10, LXN, ZNF160, PRDX2, ZNF134, PDGFRL, STX16, PIP, HOXC10, CAPRIN2, ZNF544, MINPP1,
DDX6, NPAS2, ISYNA1, TSEN34, IFITM2, PRPF4, DPYSL3, FUT1, AQP3, SCNN1A, SCUBE2, TM9SF3, IKZF1, WSB1, CXCL14, SYT17, ELOVL4, PUF60, CDH6, CDC20, SCAF4, QPCT, GALNT6, WWC3, KLK11,
INHBA, SAMSN1, ZNF586, ZNF611, UBA1, NXN, EEF1D, ARHGEF10, ST6GALNAC5, MFAP2, SLA, TCF7, NUP210, MUC16, CNDP2, HOXC6, LIMS1, GOLGA8A, ZNF721, BICC1, SLC44A1, PTPRE, IER5, IGFBP4, MN1,
TBC1D8, LAMP5, CLIC5, ADCY9, DOCK4, FBP1, TNFRSF10B, ADGRG2, AHNAK2, DEGS1, HGSNAT, SLC34A2, HEATR1, LGALS1, GNA15, NUSAP1, FJX1, IL6R, RCN1, FHOD1, PROM1, RPS4Y1, SMC1A, COMP, COL9A3,
IL1RAP, PIK3C2B, KRT23, HAT1, TRAPPC4, ELOVL2, BST2, SGK1, CCNB2, PFKFB3, NVL, CLDN3, KIF20A, KLF10, GAMT, GAS1, IFNAR2, PIEZO2, FBXW12, ZNF587, ADGRG6, ZNF329, FSTL1, OSBPL10, NOTCH2NLA,
ASS1, FN1, MSLN, GOLT1B, IPO13, BGN, ASRGL1, CDC16, NDFIP1, TXNDC9, TIMP1, CD55, ZNF83, CTBP2, ITGB2, CDKN1B, TMEM131, RBM6, PRR11, KIF13B, HMG20B, HMGB3, SRGN, PTS, PTGER4,
CHMP2A, CTSD, FBN2, ZBED2, BTBD3, FSD1, GTSE1, SFXN3, PAPSS2, OSBPL3, TFAP2C, TAOK1, ZFHX4, C3, C2CD5, CELSR1, LPCAT1, ASPN, MTDH, FOXD1, PTPN3, ZNF304, GNG10, LYPD1, MTRR,
VCAN, HTRA1, BCL3, PXDN, TIMM9, CGA, ACOT9, HOXB6, WDTC1, GOLGA8H, SCGB2A1, HOXD1, CACNA1D, WWTR1, TIMM22, EXT1, OLR1, SPON2, NNMT, MVB12B, NR4A2, SLC16A6, JMJD6, PTTG1, UBE2S,
SLC1A1, GUSB, ZNF211, MYH10, UGCG, CDCA4, COL10A1, PRG2, N4BP2L2, AMIGO2, TMPRSS3, ZBTB20, VDAC1, ABCA2, ZSCAN18, SPON1, FOSB, BHLHE41, MAP7, ALDH8A1, APOD, THBS2

Down-regulated or lower (245):
TSPAN7, UBQLN2, TRIM24, TGIF1, TCEAL2, CTNNA2, S100A7, NCAM1, SLC16A1, GABRP, CYB5B, GLUL, PCBP2, REG1A, USP7, IL33, ADPRM, SDHAF3, BAG2, IL13RA2, CCNB1IP1, TRH, CNN3, RBP1, GNA11,
ARL8B, GUCY1A1, DEPP1, CDH3, ITK, ADH1B, PLOD2, IGFBP5, STMN2, HSPA8, LMOD1, ALDH3A1, CEMIP, STEAP1, SSBP2, CST3, SLC7A8, HEPH, GLIPR1, CKB, BANK1, RHOB, CDC42EP3, TNFAIP8, ID3,
HLF, PSMD3, ERAP2, CHCHD2, LEF1, ABHD4, TPSAB1, NHERF1, ARL4A, SERPINI1, GSTA1, TMEM106B, NDRG1, IRF8, SORBS2, ABHD5, STC1, NQO1, CXCL13, CHPT1, GRB7, SLC2A5, HSPA2, CD79A, ID1,
BLVRB, NUPR1, ITPR1, CAMK2N1, PLSCR3, CHI3L2, CAV1, LTB, CIAO3, YWHAH, GPM6B, ENPP2, DAXX, STAM, HLA-DQA1, TBX3, HLA-DRB1, FCMR, S100A2, MAN1A1, GCH1, RNASE6, APOBEC3B, ODAM, CLU,
CHN1, EIF5, SPINT2, DNAJA2, CTH, SNAI2, TFDP2, LRRN3, DLK1, BMP4, AKR1C3, NUDT4, SET, ALDH1A1, PCLO, TENT5A, PGD, CADPS2, POU2AF1, AGR2, SPTBN1, PGC, P4HA2, IFI44L, ACE2,
MAFB, FAM171A1, C1S, SRC, PALM, GATM, RAB23, CAPNS1, CDC42, HEBP1, CYCS, DKK3, NR2F1, DKK1, HK2, NDRG2, F3, ALDH6A1, AKR1C2, AK4, SOX9, WSB2, CCDC86, SORD, PRKCA,
ARG2, GIMAP6, TUBB2A, PLPP3, SULT1C2, ASPH, MXI1, CITED2, TRIB2, AKR1C1, GZMA, CXCL2, COQ8A, NCOA4, MME, HLA-DPA1, TLR4, UGP2, PEA15, NELL2, ACAP1, ECM2, CTSH, UCHL1, DYNC1I1,
PRKCB, GALNT3, MAMLD1, MICALL1, CD52, LGR5, SYT1, PI3, DCLRE1C, TPSB2, CALD1, CPA3, GIMAP5, MYLK, SLC39A14, SLC6A8, LYST, FLNA, RNF167, CES1, BEX1, STK26, CXCL3, PGAP3, ATP6V0E2,
C1R, ACTB, HSP90AA1, KRT81, STAR, PTGER3, STAP1, PNMA1, SGMS1, EFHD1, SMAD1, MFAP4, AKR1B10, LTF, ADH5, PLTP, CSTA, UPF2, CPE, DUOX2, HLA-DRA, SERP1, SGCB, LMO4, EPS8,
CD19, PEG3, JCHAIN, NCF4, KLHL9, GDI2, PAK1, RARRES1, FGF13, GPX2, MECOM, REG3A, PFKL, RPP38, CD27, RFC2, GFPT2, TMEM132A, MSMB, GNAI1

Gene list: Timonacic
